Set: KCNK1
Species: Homo sapiens
Database: Harmonizome dataset LINCS L1000 CMAP CRISPR Knockout Consensus Signatures
Description: potassium channel, two pore domain subfamily K, member 1. This gene encodes one of the members of the superfamily of potassium channel proteins containing two pore-forming P domains. The product of this gene has not been shown to be a functional channel, however, it may require other non-pore-forming proteins for activity. [provided by RefSeq, Jul 2008] (NCBI Entrez Gene Database, 3775)
Link: https://ncbi.nlm.nih.gov/gene/3775
Set type: gene perturbation
Association: gene-gene associations by differential expression of gene A following perturbation of gene B
Measurement: gene expression by L1000 assay

Increased expression (249):
IFI27, HSPA1A, S100P, ZNF395, CXCL8, MAGEA3, ISG15, PLAT, MMD, ATF3, TYRP1, AKAP12, IFIT1, GPM6B, BST2, ZDHHC6, MXI1, RSAD2, FABP4, MARCKS, CTTN, ARID4A, ABCG2, FABP5, MT1F,
MX1, MAP1LC3B, CD52, SPINK1, COL4A5, DENND2D, ASS1, PALLD, PITX3, CSRP1, LAMP3, VAMP8, IFIT3, MX2, LAPTM4B, VWF, LY96, LGALS3BP, XPNPEP1, NAT1, LAGE3, HMBOX1, BCAT1, BIRC3, CDKN1A,
GZMA, KCTD12, MOSPD1, MCUR1, CTSC, CCL20, NGRN, CNIH4, CCR7, RTCA, EVI2A, MT1E, TMEM100, GOLT1B, PI3, S100A7, SNAI2, ADO, PSMD10, JPT1, IL1A, MT1G, SAT1, HSP90AA1, IFI44,
HMOX1, SH3GLB1, RAB33A, ADPRM, ATP6V1G1, NES, DDIT3, TUBB2A, TNFSF10, MT1M, LAMC2, ADAMTS1, TNFAIP3, SST, RPS26, MAGEA1, MAN1C1, TNFRSF10B, SNX11, SP110, CSRP2, CHI3L2, KLHL9, C7, PLAU,
NRN1, PRDX4, TMEM59, TMEM140, MGST3, CALML5, HERC5, TKTL1, DEPP1, CXCL13, LYPLA1, ARHGEF3, UPP1, BBX, TRIM38, MMP10, OAS2, CD59, ALDH1A3, SLC18A1, RNASE1, ADAT1, DEFA4, ELL2, A2M,
PPBP, VPS26A, AP2B1, NELL2, PRSS21, MAL, MT1X, IFI44L, CLC, IFI6, CAV1, CHAC1, MRPS16, NRBF2, IL6ST, FADD, RAB8B, DNAJC12, GTF2H2B, BCL2A1, SELE, RAB9A, ZNF586, WT1, PIK3CD,
TMBIM1, RAB6A, GAPDH, SMC1A, CHST15, PBK, SAMD9, GTF2B, GIMAP4, ST6GALNAC2, ANXA10, MPHOSPH8, HSPD1, DYNLT1, IFIT5, RHOF, RBMS1, CLGN, SARAF, CASP7, AQP1, FKBP1B, JAM3, MDK, RPL36,
HOXB7, MAGEA12, SLC30A1, VCAM1, GPR171, HNMT, MAGED2, IL13RA2, BRCA1, CLDN5, F13A1, ABCA8, HACD3, ALDH1A2, KLHL7, BEX3, RTP4, PMAIP1, BCL10, CARMIL1, SELENOP, SRPX, PNMA1, HOXA1, GUK1,
PICALM, GPR137B, YIPF6, DCHS1, IL7R, RETREG3, ARAP2, CASP10, P4HA2, MYCN, HILPDA, CD53, ARHGEF2, C1orf54, RASSF2, HPRT1, CREM, ANO1, MAP4K4, HOXD1, HOPX, PLP1, RHOB, BIRC2, TGDS,
ERGIC2, MRPL49, CLEC2B, IER2, DEFB1, RNF167, FEZ2, SPON2, TSC22D1, BTN3A2, FRZB, MYLK, GIMAP5, IRF1, TAGLN2, TM4SF4, AQP3, CXCL5, LRIF1, SP140L, PNO1, MBD1, ISG20, DRC9

Decreased expression (249):
MAP7, BAMBI, PCP4, FASN, KANK1, SYNGR3, KDM5D, LYN, FCER1A, AKR1C3, NEBL, SERPINF1, SERPINA1, ALDH2, CHP1, MAP3K5, MTA1, TMEM158, GRIA2, CHKB, ALDH1A1, AZGP1, ASPN, KRT15, TARDBP,
TPSAB1, IFRD2, IPO13, P3H2, HLA-DQA1, ALDH3A2, AKR1C1, CASP2, BTF3P11, ID2, XYLT1, PPL, H2AX, H1-0, TNFAIP6, HOOK2, F3, AKR1C2, USP7, CLIP3, COMP, LGR5, CST3, LDOC1, CHST2,
S100A4, EPS8L2, RUFY3, CAMK2B, VCAN, LOX, AUTS2, ACKR3, DHCR24, PROM1, GNAO1, IMPA2, USP22, PLCB4, CPE, EIF1AY, MTCL1, ADCY1, CXCL9, NFKBIE, ASRGL1, CCL2, SPRY2, KIAA0930, SCGB2A1,
FGFR3, AGT, CCND2, PHACTR2, SLC37A4, ETS2, PRODH, THOC6, CELSR1, TENM1, WEE1, CTSZ, NPTX2, CYBB, PNN, GAS1, EXPH5, PFKL, CTNND1, DUSP1, RTN1, SULF1, PAFAH1B3, SFRP4, DDR2,
PCCA, CXCR4, AGAP1, NNMT, NME4, FMO3, CNOT3, CDH2, ALDH3A1, TCF4, RTN3, PLXNB1, MDFIC, TMT1A, DNMT1, PLOD2, DPYSL3, GLUL, SPOCK1, GBE1, ACADVL, MFAP5, BASP1, RUBCNL, GAMT,
GSTA1, TGFB1, ENTPD6, ACSL1, CBS, CTIF, KIF1A, FGG, TRIP6, TBC1D16, HNRNPL, AMT, NOVA1, FADS1, PTPN13, RCAN2, SHOX2, ABAT, FHOD3, SLC26A2, TOP2A, ATP2A2, TARBP1, PHYH, RFC5,
CD200, MYL6B, EXT1, H1-10, ABCB6, PGD, SLC25A1, ERBB4, EPHB2, TNC, LGALS1, RRAS2, SDC2, DMD, REV3L, CBX6, LSS, PTPRM, COL18A1, CALR, APLP2, PLPP2, TNNT1, RBPMS, CLTB,
SATB2, PTP4A3, UGDH, LGR4, CACNA1D, DDX3Y, PKN1, CUX1, PDE4DIP, ID1, CLIC3, COL9A2, SIRT3, MYO6, PTGER2, UBE2S, GRAMD4, GRK2, ICMT, PCBP2, COBLL1, HNRNPA3, PRKDC, LMNB2, HS2ST1,
CEL, NPTXR, SERPINA6, YBX3, NISCH, PPIB, LRBA, FOCAD, CST4, CCDC92, TLN2, FILIP1L, TLE2, EIF4G3, CBX5, MMP9, COL10A1, PUF60, HTRA1, ALOX5, TCEA2, HPN, SH2D2A, SCPEP1, LIMCH1,
SPAG7, SCRIB, HNRNPA1, TYMS, ID4, CEP15, MLST8, MPZL2, SYNE2, SPARC, DLK1, SYBU, PYGB, STAU2, SRGAP3, RIPK4, OPN3, CST1, RNH1, POLR2L, PDLIM5, MSRB2, CYP26A1, NPEPL1
